# 3d ASA

Organism: Rattus norvegicus
Source: Enrichr library TG GATES 2020
Set type: genes differentially expressed in rat or human cells and tissues after a compound
Resource: https://toxico.nibiohn.go.jp/english/

Genes (134):
- Abcg8 (ATP binding cassette subfamily G member 8)
- Abhd1 (abhydrolase domain containing 1)
- Abhd2 (abhydrolase domain containing 2, acylglycerol lipase)
- Acaca (acetyl-CoA carboxylase alpha)
- Acacb (acetyl-CoA carboxylase beta)
- Acly (ATP citrate lyase)
- Acmsd (aminocarboxymuconate semialdehyde decarboxylase)
- Acot1 (acyl-CoA thioesterase 1)
- Acot2 (acyl-CoA thioesterase 2)
- Acot4 (acyl-CoA thioesterase 4)
- Acot7 (acyl-CoA thioesterase 7)
- Acsf2 (acyl-CoA synthetase family member 2)
- Adh1c (alcohol dehydrogenase 1C (class I), gamma polypeptide)
- Adh7 (alcohol dehydrogenase 7 (class IV), mu or sigma polypeptide)
- Aig1 (androgen-induced 1)
- Aldh1a1 (aldehyde dehydrogenase 1 family, member A1)
- Apoa4 (apolipoprotein A4)
- Aqp1 (aquaporin 1)
- Bmpr2 (bone morphogenetic protein receptor type 2)
- Ca3 (carbonic anhydrase 3)
- Cdc25b (cell division cycle 25B)
- Cidea (cell death-inducing DFFA-like effector a)
- Cldn25 (claudin 25)
- Clec4m (C-type lectin domain family 4 member M)
- Cmss1 (cms1 ribosomal small subunit homolog)
- Commd6 (COMM domain containing 6)
- Coq5 (coenzyme Q5, methyltransferase)
- Cpt2 (carnitine palmitoyltransferase 2)
- Crat (carnitine O-acetyltransferase)
- Crebl2 (cAMP responsive element binding protein-like 2)
- Creg1 (cellular repressor of E1A-stimulated genes 1)
- Crem (cAMP responsive element modulator)
- Crot (carnitine O-octanoyltransferase)
- Cxadr (CXADR cell adhesion molecule)
- Cyb5b (cytochrome b5 type B)
- Cyp17a1 (cytochrome P450, family 17, subfamily a, polypeptide 1)
- Cyp2j4 (cytochrome P450, family 2, subfamily j, polypeptide 4)
- Cyp4a1 (cytochrome P450, family 4, subfamily a, polypeptide 1)
- Cyp4a3 (cytochrome P450, family 4, subfamily a, polypeptide 3)
- Cystm1 (cysteine-rich transmembrane module containing 1)
- Decr1 (2,4-dienoyl-CoA reductase 1)
- Decr2 (2,4-dienoyl-CoA reductase 2)
- Dhrs7 (dehydrogenase/reductase 7)
- Dio1 (iodothyronine deiodinase 1)
- Dusp6 (dual specificity phosphatase 6)
- Ech1 (enoyl-CoA hydratase 1)
- Eci1 (enoyl-CoA delta isomerase 1)
- Ehhadh (enoyl-CoA hydratase and 3-hydroxyacyl CoA dehydrogenase)
- Enc1 (ectodermal-neural cortex 1)
- Ephb6 (Eph receptor B6)
- Fads2 (fatty acid desaturase 2)
- Fam117b (family with sequence similarity 117, member B)
- Fasn (fatty acid synthase)
- Fbxo46 (F-box protein 46)
- Fgf21 (fibroblast growth factor 21)
- Fmo1 (flavin containing dimethylaniline monoxygenase 1)
- Gclc (glutamate-cysteine ligase, catalytic subunit)
- Got1 (glutamic-oxaloacetic transaminase 1)
- Gsta3 (glutathione S-transferase alpha 3)
- Gstt2 (glutathione S-transferase theta 2)
- Gulo (gulonolactone (L-) oxidase)
- H1f0 (H1.0 linker histone)
- H6pd (hexose-6-phosphate dehydrogenase (glucose 1-dehydrogenase))
- Hadha (hydroxyacyl-CoA dehydrogenase trifunctional multienzyme complex subunit alpha)
- Hadhb (hydroxyacyl-CoA dehydrogenase trifunctional multienzyme complex subunit beta)
- Hdc (histidine decarboxylase)
- Hsdl2 (hydroxysteroid dehydrogenase like 2)
- Hspa1a (heat shock protein family A (Hsp70) member 1A)
- Idi1 (isopentenyl-diphosphate delta isomerase 1)
- Igfbp3 (insulin-like growth factor binding protein 3)
- Igll2 (immunoglobulin lambda like polypeptide 2)
- Ildr2 (immunoglobulin-like domain containing receptor 2)
- Impa2 (inositol monophosphatase 2)
- Inmt (indolethylamine N-methyltransferase)
- Isg15 (ISG15 ubiquitin-like modifier)
- Itgae (integrin subunit alpha E)
- KIS2
- Klf10 (KLF transcription factor 10)
- Lgsn (lengsin, lens protein with glutamine synthetase domain)
- Lix1l (limb and CNS expressed 1 like)
- LOC102550606
- Lrp3 (LDL receptor related protein 3)
- Lrpprc (leucine-rich pentatricopeptide repeat containing)
- Mapkapk2 (MAPK activated protein kinase 2)
- Mcm6 (minichromosome maintenance complex component 6)
- Mcrip2 (MAPK regulated co-repressor interacting protein 2)
- Me1 (malic enzyme 1)
- Mgll (monoglyceride lipase)
- Mme (membrane metallo-endopeptidase)
- Ms4a6a (membrane spanning 4-domains A6A)
- Mup4l1 (major urinary protein 4 like 1)
- Mx2 (MX dynamin like GTPase 2)
- Neurl1 (neuralized E3 ubiquitin protein ligase 1)
- Nfe2 (nuclear factor, erythroid 2)
- Nr3c1 (nuclear receptor subfamily 3, group C, member 1)
- Nrep (neuronal regeneration related protein)
- Nupr1 (nuclear protein 1, transcriptional regulator)
- Oas1a (2'-5' oligoadenylate synthetase 1A)
- Ociad2 (OCIA domain containing 2)
- Omd (osteomodulin)
- Pctp (phosphatidylcholine transfer protein)
- Pde4b (phosphodiesterase 4B)
- Pdhx (pyruvate dehydrogenase complex, component X)
- Pdzrn3 (PDZ domain containing RING finger 3)
- Pex11a (peroxisomal biogenesis factor 11 alpha)
- Pgrmc2 (progesterone receptor membrane component 2)
- Plin2 (perilipin 2)
- Pnpla3 (patatin like domain 3, 1-acylglycerol-3-phosphate O-acyltransferase)
- Prim1 (DNA primase subunit 1)
- Pxmp4 (peroxisomal membrane protein 4)
- Rdh5 (retinol dehydrogenase 5)
- Rhpn2 (rhophilin, Rho GTPase binding protein 2)
- Rtn4 (reticulon 4)
- Sds (serine dehydratase)
- Shcbp1 (SHC binding and spindle associated 1)
- Slc13a4 (solute carrier family 13 member 4)
- Slc25a20 (solute carrier family 25 member 20)
- Slc6a6 (solute carrier family 6 member 6)
- Slc6a9 (solute carrier family 6 member 9)
- Slco1a6 (solute carrier organic anion transporter family, member 1a6)
- Spink1 (serine peptidase inhibitor, Kazal type 1)
- Stk24 (serine/threonine kinase 24)
- Sync (syncoilin, intermediate filament protein)
- Thrsp (thyroid hormone responsive)
- Tmcc2 (transmembrane and coiled-coil domain family 2)
- Tmem14c (transmembrane protein 14C)
- Tmem184c (transmembrane protein 184C)
- Tnfaip8l1 (TNF alpha induced protein 8 like 1)
- Tsc22d1 (TSC22 domain family, member 1)
- Ube2b (ubiquitin-conjugating enzyme E2B)
- Ugt2b34l1 (UDP glucuronosyltransferase 2 family, polypeptide B34 like 1)
- Vegfb (vascular endothelial growth factor B)
- Vnn1 (vanin 1)
- Vwa8 (von Willebrand factor A domain containing 8)
